Organism: Homo sapiens
Source: Enrichr library LINCS L1000 Chem Pert
Set type: genes differentially expressed after treatment with a drug or compound
Resource: https://clue.io/

Up-regulated or higher (88):
- FBXW10B (F-box and WD repeat domain containing 10B)
- PPP1R14B (protein phosphatase 1 regulatory inhibitor subunit 14B)
- LAMP2 (lysosome associated membrane protein 2)
- APEH (acylaminoacyl-peptide hydrolase)
- RAD50 (RAD50 double strand break repair protein)
- LMF2 (lipase maturation factor 2)
- CPD (carboxypeptidase D)
- DICER1 (dicer 1, ribonuclease III)
- CCDC106 (coiled-coil domain containing 106)
- DCAF6 (DDB1 and CUL4 associated factor 6)
- HNRNPH3 (heterogeneous nuclear ribonucleoprotein H3)
- DNMT3L (DNA methyltransferase 3 like)
- TANC2 (tetratricopeptide repeat, ankyrin repeat and coiled-coil containing 2)
- ASRGL1 (asparaginase and isoaspartyl peptidase 1)
- AKR1B1 (aldo-keto reductase family 1 member B)
- TAF1A (TATA-box binding protein associated factor, RNA polymerase I subunit A)
- BIRC2 (baculoviral IAP repeat containing 2)
- NKAPD1 (NKAP domain containing 1)
- GADD45B (growth arrest and DNA damage inducible beta)
- CLN5 (CLN5 lysosomal BMP synthase)
- CBLL1 (Cbl proto-oncogene like 1)
- ZNF407 (zinc finger protein 407)
- ATF1 (activating transcription factor 1)
- ABCA4 (ATP binding cassette subfamily A member 4)
- MSX1 (msh homeobox 1)
- TNFAIP8 (TNF alpha induced protein 8)
- KRT31 (keratin 31)
- CRY2 (cryptochrome circadian regulator 2)
- TALDO1 (transaldolase 1)
- SNCA (synuclein alpha)
- DNMT1 (DNA methyltransferase 1)
- IDH2 (isocitrate dehydrogenase (NADP(+)) 2)
- ADCY2 (adenylate cyclase 2)
- ACTG1 (actin gamma 1)
- GHR (growth hormone receptor)
- ATXN2L (ataxin 2 like)
- GTF2H3 (general transcription factor IIH subunit 3)
- GMNN (geminin DNA replication inhibitor)
- PAX4 (paired box 4)
- ATP2B1 (ATPase plasma membrane Ca2+ transporting 1)
- PNP (purine nucleoside phosphorylase)
- PWP1 (PWP1 homolog, endonuclein)
- AK2 (adenylate kinase 2)
- ICA1 (islet cell autoantigen 1)
- AASS (aminoadipate-semialdehyde synthase)
- ADH5 (alcohol dehydrogenase 5 (class III), chi polypeptide)
- CEP104 (centrosomal protein 104)
- ARHGEF3 (Rho guanine nucleotide exchange factor 3)
- CAV2 (caveolin 2)
- AFF1 (ALF transcription elongation factor 1)
- NOTCH1 (notch receptor 1)
- CEP76 (centrosomal protein 76)
- ASB4 (ankyrin repeat and SOCS box containing 4)
- CLN8 (CLN8 transmembrane ER and ERGIC protein)
- DAPK1 (death associated protein kinase 1)
- NAXD (NAD(P)HX dehydratase)
- CYP2R1 (cytochrome P450 family 2 subfamily R member 1)
- CCL25 (C-C motif chemokine ligand 25)
- HLF (HLF transcription factor, PAR bZIP family member)
- ALDH1L1 (aldehyde dehydrogenase 1 family member L1)
- ATXN10 (ataxin 10)
- IFT122 (intraflagellar transport 122)
- EIF3M (eukaryotic translation initiation factor 3 subunit M)
- HSP90B1 (heat shock protein 90 beta family member 1)
- CA14 (carbonic anhydrase 14)
- PLCE1 (phospholipase C epsilon 1)
- GRN (granulin precursor)
- AKT1 (AKT serine/threonine kinase 1)
- AURKA (aurora kinase A)
- EDA (ectodysplasin A)
- SLC26A1 (solute carrier family 26 member 1)
- CEBPD (CCAAT enhancer binding protein delta)
- L1CAM (L1 cell adhesion molecule)
- JPT2 (Jupiter microtubule associated homolog 2)
- C2CD5 (C2 calcium dependent domain containing 5)
- HLTF (helicase like transcription factor)
- FLJ42627 (uncharacterized LOC645644)
- LONP2 (lon peptidase 2, peroxisomal)
- CD55 (CD55 molecule (Cromer blood group))
- WASHC3 (WASH complex subunit 3)
- CAV1 (caveolin 1)
- AP1M2 (adaptor related protein complex 1 subunit mu 2)
- TMT1A (thiol methyltransferase 1A)
- AKR1C2 (aldo-keto reductase family 1 member C2)
- CDHR1 (cadherin related family member 1)
- ADSL (adenylosuccinate lyase)
- PTK2B (protein tyrosine kinase 2 beta)
- BABAM2 (BRISC and BRCA1 A complex member 2)

Down-regulated or lower (19):
- BABAM2 (BRISC and BRCA1 A complex member 2)
- C6orf62 (chromosome 6 open reading frame 62)
- C8A (complement C8 alpha chain)
- CALML4 (calmodulin like 4)
- CCDC40 (coiled-coil domain 40 molecular ruler complex subunit)
- CCND3 (cyclin D3)
- CIAO3 (cytosolic iron-sulfur assembly component 3)
- COX7A2 (cytochrome c oxidase subunit 7A2)
- DDX3X (DEAD-box helicase 3 X-linked)
- DDX5 (DEAD-box helicase 5)
- EED (embryonic ectoderm development)
- GABBR1 (gamma-aminobutyric acid type B receptor subunit 1)
- GPX7 (glutathione peroxidase 7)
- IKBKE (inhibitor of nuclear factor kappa B kinase subunit epsilon)
- LPGAT1 (lysophosphatidylglycerol acyltransferase 1)
- MAPKAPK2 (MAPK activated protein kinase 2)
- MRPL19 (mitochondrial ribosomal protein L19)
- PCM1 (pericentriolar material 1)
- TNIP1 (TNFAIP3 interacting protein 1)

Set: CPC006 PC3 24H-cay10618-10.0
